Set: BAG1
Organism: Homo sapiens
Source: Harmonizome dataset CM4AI KOLF21J CRISPRi Gene Perturbation Atlas
Set type: gene perturbation
Association: gene-gene perturbation associations by differential expression of gene A following perturbation of gene B
Measurement: gene expression by RNA-seq
BCL2-associated athanogene. The oncogene BCL2 is a membrane protein that blocks a step in a pathway leading to apoptosis or programmed cell death. The protein encoded by this gene binds to BCL2 and is referred to as BCL2-associated athanogene. It enhances the anti-apoptotic effects of BCL2 and represents a link between growth factor receptors and anti-apoptotic mechanisms. Multiple protein isoforms are encoded by this mRNA through the use of a non-AUG (CUG) initiation codon, and three alternative downstream AUG initiation codons. A related pseudogene has been defined on chromosome X. [provided by RefSeq, Feb 2010] (NCBI Entrez Gene Database, 573)

Increased expression (246):
PRSS55, PRR35, COL17A1, GZMM, ADGRG1, DMRTC1B, ABCA10, CNTNAP4, ERICH6B, ZNF467, ZNF98, HCRT, MGAM2, PMP2, PABPC1L2B, PKD2L1, MYOCOS, GALNTL5, ZNF703, ATOH1, HRG, TNFRSF6B, SLC10A6, TPRX1, CASP4,
PDZD9, SOX14, SLC35G6, SLC5A1, FXYD4, MS4A4A, SPAM1, ARL5C, PPBP, EVPL, IGFN1, NMUR1, GJB4, CD68, TMEM72, TMPRSS3, SLC9C2, NPIPA8, SLC39A5, LBX2, PECAM1, SHCBP1L, PBOV1, TAS2R8, OXT,
GABRA4, ASB10, OLIG2, ZAP70, LRRC56, ACVRL1, CEMP1, SPATA31G1, SMLR1, HR, SDR16C5, DYNAP, ROPN1, SAA4, UTS2, SLAMF1, DNAAF1, SELP, CPHXL2, CIMIP2B, CIMIP2C, CIMIP7, MYMK, CLEC20A, SPATA46,
CALHM5, TMEM271, SLAMF6, PDE1B, USH1G, SLC22A11, OR6T1, COXFA4L2, TAS2R5, NTRK1, GJA3, ZACN, LIPK, LIPJ, SECTM1, SCRT1, C3orf80, VSX2, EDAR, CLDN2, CFAP99, OAS1, PCDHA7, TNFRSF13B, SLC36A3,
MEFV, C16orf78, SLC32A1, KLF2, HHATL, NXNL1, EDN3, ESAM, TCF21, PDCD1, AGR2, TECRL, NUTM2B, SP100, PSORS1C1, GH2, OR56B1, MAB21L3, TBXA2R, RSPH10B, SRD5A2, LRRN4, LMX1A, RSRC2, KCNA5,
ALDH3A1, DCT, GPR62, ITGAX, IL9R, SAMD5, CFAP47, ASTL, KISS1, VWA3B, CCL15, AGXT2, WFDC10A, TGM6, ICAM2, IL37, PARP15, MSLN, CHIA, PPP1R3A, TMEM156, ZPLD1, TMPRSS15, IFNK, GCM1,
PITX3, SDSL, APOL3, CD3D, ANKRD30B, C10orf95, EEF1A2, SERINC1, MRPL58, RBM43, ZNF24, TMEM232, PIK3CA, ACOT8, PATJ, VEZF1, AFAP1, LOXL2, DRC7, CDHR5, LRRD1, SLC5A7, TBL1XR1, F2RL1, C8orf33,
ZDHHC8, URM1, MLEC, MT1E, ADK, ABAT, SETD4, CEP170B, UQCC2, RPA4, GPHA2, ARHGAP4, ECT2L, SRGN, RPS18, PRADC1, TBL1X, CFAP92, GTPBP2, EPS8L2, RPL39, BLVRA, CS, SERF1A, SLC23A3,
RUFY4, MIS18A, GPR146, LCP1, PTH2, THSD1, RTBDN, OTOG, RTL6, CHIC2, SSPN, PDE4C, MT1H, MT1G, MAPK3, FAABTP, GSN, RPL38, GATAD1, FZD2, CCDC61, PRCC, OTOGL, PRKAR1A, PIGK,
IQANK1, ZNF879, TMEM17, RPLP1, ALG8, HVCN1, B3GALT4, DRC4, PAIP1, SLC2A3, SLC25A39, CA10, TSPAN17, ZBTB26, VMA12, TMA7, TGIF2, ATG3, CCDC32, RPL35, RNF115

Decreased expression (100):
- RCN2 (reticulocalbin 2)
- LOC112694756 (uncharaterized LOC112694756)
- POLR1G (RNA polymerase I subunit G)
- TFF3 (trefoil factor 3)
- SLA (Src like adaptor)
- LRCH1 (leucine rich repeats and calponin homology domain containing 1)
- COPS7A (COP9 signalosome subunit 7A)
- SNX17 (sorting nexin 17)
- GCKR (glucokinase regulator)
- RASSF6 (Ras association domain family member 6)
- RIMBP2 (RIMS binding protein 2)
- CSNK2A3 (casein kinase 2 alpha 3)
- SMIM45 (small integral membrane protein 45)
- KIF19 (kinesin family member 19)
- OR2AG1 (olfactory receptor family 2 subfamily AG member 1)
- ANKRD33 (ankyrin repeat domain 33)
- HCRTR1 (hypocretin receptor 1)
- TBX20 (T-box transcription factor 20)
- CLDN5 (claudin 5)
- GOLGA6L7 (golgin A6 family like 7)
- SPATS1 (spermatogenesis associated serine rich 1)
- CES4A (carboxylesterase 4A)
- UNC93A (unc-93 homolog A)
- DUSP9 (dual specificity phosphatase 9)
- USP40 (ubiquitin specific peptidase 40)
- IMPG1 (interphotoreceptor matrix proteoglycan 1)
- UGT2B7 (UDP glucuronosyltransferase family 2 member B7)
- TBX10 (T-box transcription factor 10)
- ZIC4 (Zic family zinc finger 4)
- TNFRSF19 (TNF receptor superfamily member 19)
- BAG1 (BAG cochaperone 1)
- STAB1 (stabilin 1)
- ABCG8 (ATP binding cassette subfamily G member 8)
- CFB (complement factor B)
- PCDHGB2 (protocadherin gamma subfamily B, 2)
- CCDC154 (coiled-coil domain containing 154)
- ALX4 (ALX homeobox 4)
- RSPH10B2 (radial spoke head 10 homolog B2)
- PSMD8 (proteasome 26S subunit, non-ATPase 8)
- HMGB4 (high mobility group box 4)
- CCNI2 (cyclin I family member 2)
- UBFD1 (ubiquitin family domain containing 1)
- CYSRT1 (cysteine rich tail 1)
- TNFAIP3 (TNF alpha induced protein 3)
- CYP2C8 (cytochrome P450 family 2 subfamily C member 8)
- KCNJ11 (potassium inwardly rectifying channel subfamily J member 11)
- SAPCD1 (suppressor APC domain containing 1)
- PRSS27 (serine protease 27)
- SHROOM1 (shroom family member 1)
- U2SURP (U2 snRNP associated SURP domain containing)
- TUBGCP3 (tubulin gamma complex component 3)
- ROCK1 (Rho associated coiled-coil containing protein kinase 1)
- TNS1 (tensin 1)
- MTAP (methylthioadenosine phosphorylase)
- ZNF678 (zinc finger protein 678)
- ZNF385B (zinc finger protein 385B)
- ASAP2 (ArfGAP with SH3 domain, ankyrin repeat and PH domain 2)
- MLIP (muscular LMNA interacting protein)
- LRRC66 (leucine rich repeat containing 66)
- SCNN1D (sodium channel epithelial 1 subunit delta)
- ARRDC4 (arrestin domain containing 4)
- SERPINH1 (serpin family H member 1)
- FAM111A (FAM111 trypsin like peptidase A)
- SLC26A3 (solute carrier family 26 member 3)
- KCTD2 (potassium channel tetramerization domain containing 2)
- EIF4G2 (eukaryotic translation initiation factor 4 gamma 2)
- SARNP (SAP domain containing ribonucleoprotein)
- PRTN3 (proteinase 3)
- MICALL2 (MICAL like 2)
- HCLS1 (hematopoietic cell-specific Lyn substrate 1)
- HTR1E (5-hydroxytryptamine receptor 1E)
- B4GALT7 (beta-1,4-galactosyltransferase 7)
- RAG1 (recombination activating 1)
- TMEM8B (transmembrane protein 8B)
- H2AX (H2A.X variant histone)
- EPCAM (epithelial cell adhesion molecule)
- EIF4E2 (eukaryotic translation initiation factor 4E family member 2)
- KCNMB4 (potassium calcium-activated channel subfamily M regulatory beta subunit 4)
- SPIN2A (spindlin family member 2A)
- PCDHB16 (protocadherin beta 16)
- C3 (complement C3)
- NAA40 (N-alpha-acetyltransferase 40, NatD catalytic subunit)
- FHL2 (four and a half LIM domains 2)
- FBXL22 (F-box and leucine rich repeat protein 22)
- ATP8B4 (ATPase phospholipid transporting 8B4 (putative))
- SV2C (synaptic vesicle glycoprotein 2C)
- DUSP10 (dual specificity phosphatase 10)
- TMEM233 (transmembrane protein 233)
- CHMP5 (charged multivesicular body protein 5)
- WEE1 (WEE1 G2 checkpoint kinase)
- GPAM (glycerol-3-phosphate acyltransferase, mitochondrial)
- MRPL12 (mitochondrial ribosomal protein L12)
- CES2 (carboxylesterase 2)
- ANXA5 (annexin A5)
- SEC23IP (SEC23 interacting protein)
- CEP120 (centrosomal protein 120)
- TUNAR (transmembrane neural differentiation associated intracellular calcium regulator)
- SLC38A5 (solute carrier family 38 member 5)
- MACO1 (macoilin 1)
- RASSF1 (Ras association domain family member 1)
